CPC006 PC3 24H-trichostatin a-10.0
Homo sapiens, Enrichr library LINCS L1000 Chem Pert

Set type: genes differentially expressed after treatment with a drug or compound
Resource: https://clue.io/

Up-regulated or higher (243):
A4GALT, ABCC6, ACAT2, ACKR4, ACLY, ACO2, ACOT9, ACOX1, ACRV1, ADD3, ADH5, ADIPOR1, AHCYL2, AK2, AKAP8L, AKR1C2, ALDH1B1, AMDHD2, ANGEL2, AOX1, AP1S1, AP1S2, APMAP, APOE, APOOL,
ARG2, ARHGAP11A, ARHGAP28, ARID1A, ASIP, ASPH, ATP6AP2, ATP6V0A2, ATXN2L, BAP1, BCL7C, BEST2, BEX4, BIN3, BMP15, BNIP3, BRCA2, BTD, C11orf71, C1orf116, C1QA, C2CD3, CA12, CA14, CA4,
CA5BP1, CACNA1D, CAMK2B, CAPN9, CBX3, CCDC59, CCDC86, CCHCR1, CCKBR, CCL25, CCNA1, CCNA2, CCND1, CCND2, CD58, CDK10, CDK13, CDKN2A, CDS2, CHERP, CHMP4A, CHRD, CHRDL1, CHRNA2, CLCN7,
CLDN18, CLPX, CMPK1, COG4, COL18A1, COL1A1, COL6A3, COPS7B, COPS8, CORO1B, CPB2, CREG1, CRH, CS, CSF2, CSNK1A1, CXCL5, CYP11A1, CYP2A7, CYP39A1, DAPK1, DCAF11, DCTD, DDX52, DGCR8,
DHRS12, DHX38, DKK3, DNMT3L, DPT, DR1, DST, DSTNP2, DYRK2, ECEL1, EDA, EDEM3, EI24, ELK1, EMG1, EP400, EPB41L1, EPOR, ERBB3, ETV5, FAM174C, FAM53C, FBXL12, FBXO24, FEZ2,
FN1, FNDC3B, FOSL2, FSHB, FUS, FUT1, FZD9, GABRA6, GADD45A, GHR, GNAI3, GNAQ, GNL3L, GOLGA1, GP6, GP9, GRK6, GRM1, GSC2, GTF2E2, GTPBP8, GYPA, H2AX, H2AZ2, H2BC4,
HAB1, HDAC6, HFE, HIGD1B, HLA-DRA, HMOX2, HSP90AA1, IGHA1, INPP1, ISYNA1, ITGA2, ITGB4, ITM2B, ITPR1, KCTD14, KIF18B, KPNA6, LAMA3, LAP3, LHFPL6, LINC00588, MAP2K2, MAP3K4, MCTP1, MEIS3P1,
MPIG6B, MRPS12, MTF2, MTMR7, MXI1, NABP1, NAXD, NBR1, NCR3, NEU2, NEUROG3, NOP14-AS1, NOTCH1, NSG2, NUBP2, NUP85, ODR4, OGFOD3, OR10J1, PAGR1, PDE3B, PGM1, PIN1P1, PLPBP, PNP,
POU5F1P4, PPP1R3D, PPP2R3B, PPP2R5D, PPP6R1, PROM1, PROS1, PRPSAP2, PRY, PTPRF, QTGAL, RAB3GAP2, RAD50, RASA1, RASL12, RELB, REX1BD, RTN3, SLC17A7, SLC25A14, SLC5A6, SRCAP, SZRD1, TAF1A, TAF4,
TAF7L, TAF9B, TANC2, TCP11L1, TMEM97, UBL4A, VAMP2, VCAM1, VWA7, WASHC3, YME1L1, ZNF813, ZNF814, ZNF816, ZNF821, ZNF83, ZNF862, ZNF91

Down-regulated or lower (329):
AAK1, AARSD1, AASDHPPT, ABCF2, ABHD17A, ABHD6, ACSBG1, ACTN4, ACTR2, ACTR5, ACVR1, ADAMTS9, ADAT1, ADCY1, ADCY9, ADD3, ADGRB1, ADSL, AGER, AK2, AKAP13, AKT3, ALDH3B1, ALG12, ALMS1,
ALOX5AP, ALX3, AMACR, AMD1, AMH, AMPD1, ANKRD12, ANKRD27, ANXA3, AP1M2, AP2S1, APC2, APPBP2, AQP8, AQP9, ARHGAP25, ARHGAP33, ARHGEF12, ARHGEF40, ARL2BP, ARL3, ARL4C, ARMC8, ASB1, ASCL3,
ASGR1, ASIC2, ASMT, ATP2A3, ATP5MG, ATP5MJ, ATP6V0B, ATP6V1A, ATP6V1C1, AURKA, B3GALT1, BAHD1, BAIAP2, BBIP1, BCL2L10, BHLHE40, BIN1, BLK, BMP4, BMP5, BMP6, BMP7, BMX, BOP1, BRAP,
BRD4, BRF2, BTN3A1, BUB1, C1orf56, C2, C2CD2, CACNA1C, CACNB1, CACNG2, CALHM2, CALM1, CALML3, CALML4, CALY, CASK, CASP10, CBX3, CCL5, CCNB2, CCT3, CCZ1, CD207, CD209, CD47,
CD52, CD6, CD84, CDC14B, CDC16, CDH10, CDH11, CDH18, CDHR1, CDHR5, CDK19, CDK5RAP3, CDKL5, CDKN1C, CDV3, CENPE, CENPM, CES3, CETN2, CGGBP1, CHCHD7, CHL1, CHMP1B, CIAPIN1, CIRBP,
CLEC7A, CLN8, CNOT3, CNOT7, CNPY2, COBLL1, COL10A1, COL11A1, COL5A1, COMMD4, COMT, COX5B, CREB1, CRHR2, CROCC, CROCCP3, CRTC3, CRY2, CRYBB1, CSPG5, CTAG2, CTSE, CYLD, CYP1A1, CYP2A7P1,
DAXX, DBP, DCAF6, DCAF7, DCK, DDOST, DDR1, DDX3X, DDX43, DEGS1, DENR, DGKA, DICER1, DKK3, DMAC2L, DNAH17, DNAJC4, DNAJC6, DSP, DUSP4, EED, EFNA4, EHBP1, EIF1, EIF4G1,
EIF5A, ELF4, ELK4, ENOPH1, EPB41L1, EPHA4, EPS8L3, ERAP1, ESRRG, EVI2B, EXOSC2, EYA2, FAM13A, FBLN2, FBXO11, FCAR, FDFT1, FERMT2, FEV, FGF18, FGFR2, FHL1, FKBP1A, FOSL1, FOXG1,
FPGT, FRAT2, FTSJ1, FXYD6, FXYD7, FZD1, GAA, GABRA5, GABRP, GABRR2, GAP43, GAPDH, GART, GAS2, GFI1B, GH1, GHITM, GIPC1, GK, GLOD4, GMIP, GNAS, GORASP2, GPAA1, GPATCH3,
GPR161, GPR65, GRAMD1B, GRM4, GTF2A1, H2AC8, H2BC8, H3C11, H3C8, HBB, HCN2, HEATR1, HEG1, HILPDA, HLA-DMA, HNRNPH2, HOMER3, HRC, HROB, HS3ST3A1, IL1A, JPT2, KCTD5, KIF14, KNG1,
KNL1, LAMP5, LINC00574, LINC01558, LINC01565, LSR, LYRM1, LYSET, MAB21L4, MAPKAPK2, MMP2, MNAT1, MOG, MTCL1, MVB12B, MYBL2, MYL9, MYO1F, NENF, NIPSNAP1, NISCH, NMT1, NPRL2, NPRL3, NR3C1,
NUDT21, NUP133, OPLAH, OXCT1, P2RY13, PCM1, PLK1, POLD4, POLG2, POLR1HASP, PPAN, PSME2, PTPRC, RAC2, RECK, RFX5, RLBP1, RPA3, RUVBL1, SCRN1, SGF29, SH3BP5, SLC25A46, SMAD3, SNX13,
SPTAN1, STAT5B, TACC2, TCERG1, TCIM, TEX264, TIMM17B, TMCO1, TNPO2, TOP2A, TRAPPC6A, TSPAN3, TUBB6, UBE2L6, UBE3B, USP7, UTP25, VAT1, VPS72, ZC2HC1C, ZNF395, ZNF839, ZNF84, ZNF93, ZNHIT1,
ZNRF4, ZP2, ZPBP, ZRSR2
